Organism: Homo sapiens
Source: Harmonizome dataset LINCS L1000 CMAP Signatures of Differentially Expressed Genes for Small Molecules
Set type: small molecule perturbation
Association: gene-small molecule associations by differential expression of gene following small molecule perturbation
Measurement: gene expression by L1000 assay

Increased expression (123):
1060P11.3, ACKR3, ADGRL4, ADM, ARG2, ARL4C, ARMCX1, ASS1, ATF3, BCAT1, C6orf62, CADM1, CAV1, CCNA1, CD163, CD93, CDC50B, CEP15, CGRRF1, CHAC1, CHI3L1, CHST1, CRABP1, DDIT3, DENND1B,
DEPP1, DIPK1A, DKK3, DPYSL3, DUSP1, DYRK3, EDN1, EDNRA, EGLN3, EML1, EPAS1, EVI2A, F2RL1, FBXL12, FTH1, FXR1, GJA1, GMFG, GPR37, GREM1, H2BC21, H2BC5, HDAC9, HLA-DQA1, HMOX1,
HOXB2, HPGDS, HSPA13, HSPA1A, HSPA6, IDO1, IFRD1, IGFBP5, INHBB, INSM1, JUN, KCNK3, KDR, LAMP3, LAPTM5, LMO3, LRP12, MDK, MEIS2, MLPH, MMP10, MSN, MT1M, NEFH, NPTX2,
NRCAM, NUDT11, P3H2, PDCD10, PDZD2, PECAM1, PIK3CA, PKP2, PLAU, PLVAP, PPFIBP1, PRKCH, PRKCI, PSMD2, PTN, PTPRC, RB1CC1, RBP1, RGCC, RGS1, RGS5, RNASE6, RND3, SCG2, SCGB1D2,
SCGB2A1, SCN3A, SFRP4, SLC7A11, SNAI2, ST18, STC1, STK38L, STON1, TDP2, TEK, TESK1, TMEFF1, TMSB15A, TRD, TRDV3, TRIM36, TYROBP, VEGFA, VWF, WARS1, WT1, XIST

Decreased expression (102):
- DHRS2 (dehydrogenase/reductase 2)
- FGB (fibrinogen beta chain)
- CDC25A (cell division cycle 25A)
- MARCKSL1 (MARCKS like 1)
- GRWD1 (glutamate rich WD repeat containing 1)
- SYNCRIP (synaptotagmin binding cytoplasmic RNA interacting protein)
- SLC75A1 (solute carrier family 75 member 1)
- LAMC1 (laminin subunit gamma 1)
- IFITM2 (interferon induced transmembrane protein 2)
- GASK1B (golgi associated kinase 1B)
- COL9A3 (collagen type IX alpha 3 chain)
- CPS1 (carbamoyl-phosphate synthase 1)
- PRKCZ (protein kinase C zeta)
- IL1RN (interleukin 1 receptor antagonist)
- IGFBP4 (insulin like growth factor binding protein 4)
- TLR4 (toll like receptor 4)
- CHPT1 (choline phosphotransferase 1)
- SERBP1 (SERPINE1 mRNA binding protein 1)
- CXCL1 (C-X-C motif chemokine ligand 1)
- RPS26 (ribosomal protein S26)
- RELN (reelin)
- HLF (HLF transcription factor, PAR bZIP family member)
- QDPR (quinoid dihydropteridine reductase)
- ALDH1A1 (aldehyde dehydrogenase 1 family member A1)
- SERPINA3 (serpin family A member 3)
- LRBA (LPS responsive beige-like anchor protein)
- TGFBR2 (transforming growth factor beta receptor 2)
- SFRP1 (secreted frizzled related protein 1)
- CDH2 (cadherin 2)
- AMD1 (adenosylmethionine decarboxylase 1)
- TARBP1 (tRNA guanosine 2 -O-methyltransferase TARBP1)
- ELOVL2 (ELOVL fatty acid elongase 2)
- ACAA1 (acetyl-CoA acyltransferase 1)
- TCN1 (transcobalamin 1)
- ADO (2-aminoethanethiol dioxygenase)
- PHLDA1 (pleckstrin homology like domain family A member 1)
- DKK1 (dickkopf Wnt signaling pathway inhibitor 1)
- FGA (fibrinogen alpha chain)
- PIP4K2B (phosphatidylinositol-5-phosphate 4-kinase type 2 beta)
- S100P (S100 calcium binding protein P)
- ERBB2 (erb-b2 receptor tyrosine kinase 2)
- ELANE (elastase, neutrophil expressed)
- SLC25A15 (solute carrier family 25 member 15)
- PGM1 (phosphoglucomutase 1)
- SLC27A2 (solute carrier family 27 member 2)
- ARG1 (arginase 1)
- KRT18 (keratin 18)
- TACSTD2 (tumor associated calcium signal transducer 2)
- CHERP (calcium homeostasis endoplasmic reticulum protein)
- MAP2K3 (mitogen-activated protein kinase kinase 3)
- CTSH (cathepsin H)
- ZNF586 (zinc finger protein 586)
- ATP6V0E2 (ATPase H+ transporting V0 subunit e2)
- LTF (lactotransferrin)
- SLPI (secretory leukocyte peptidase inhibitor)
- ZBTB18 (zinc finger and BTB domain containing 18)
- YWHAB (tyrosine 3-monooxygenase/tryptophan 5-monooxygenase activation protein beta)
- UGT2B28 (UDP glucuronosyltransferase family 2 member B28)
- TFF3 (trefoil factor 3)
- SIAH2 (siah E3 ubiquitin protein ligase 2)
- ARL6IP5 (ARF like GTPase 6 interacting protein 5)
- SORL1 (sortilin related receptor 1)
- TMT1A (thiol methyltransferase 1A)
- CHD7 (chromodomain helicase DNA binding protein 7)
- DUSP6 (dual specificity phosphatase 6)
- EIF1AY (eukaryotic translation initiation factor 1A Y-linked)
- IER3 (immediate early response 3)
- MRPS30 (mitochondrial ribosomal protein S30)
- NR2F2 (nuclear receptor subfamily 2 group F member 2)
- MGP (matrix Gla protein)
- LAMP1 (lysosome associated membrane protein 1)
- TFF1 (trefoil factor 1)
- PRKCA (protein kinase C alpha)
- UBE3C (ubiquitin protein ligase E3C)
- SOX9 (SRY-box transcription factor 9)
- CST3 (cystatin C)
- SNTB1 (syntrophin beta 1)
- ACSL1 (acyl-CoA synthetase long chain family member 1)
- TESC (tescalcin)
- DDX3Y (DEAD-box helicase 3 Y-linked)
- FBLN5 (fibulin 5)
- CD302 (CD302 molecule)
- CCNF (cyclin F)
- PEBP1 (phosphatidylethanolamine binding protein 1)
- SPATS2L (spermatogenesis associated serine rich 2 like)
- CEBPA (CCAAT enhancer binding protein alpha)
- IFITM3 (interferon induced transmembrane protein 3)
- ECI2 (enoyl-CoA delta isomerase 2)
- ANXA3 (annexin A3)
- NRIP1 (nuclear receptor interacting protein 1)
- HHEX (hematopoietically expressed homeobox)
- TENT5A (terminal nucleotidyltransferase 5A)
- FOXC1 (forkhead box C1)
- GMDS (GDP-mannose 4,6-dehydratase)
- GSTM3 (glutathione S-transferase mu 3)
- GLDC (glycine decarboxylase)
- GSPT1 (G1 to S phase transition 1)
- PPIF (peptidylprolyl isomerase F)
- NUP98 (nucleoporin 98 and 96 precursor)
- GPD1L (glycerol-3-phosphate dehydrogenase 1 like)
- RNASET2 (ribonuclease T2)
- BCLAF1 (BCL2 associated transcription factor 1)

Gene set: BRD-U86222656_-666_HEPG2_6.0_h_10.0_um
